CRCGN015_MCF10A_48H:E20
Homo sapiens, Harmonizome dataset Carcinogenome Chemical Perturbation Carcinogenicity Signatures

n,n??=-diacetylbenzidine 34.09 um perturbation at 48 h in MCF10A (Carcinogenome)

Set type: small molecule perturbation
Association: gene-small molecule perturbation associations by differential expression of gene following small molecule perturbation
Measurement: gene expression by L1000 assay

Increased expression (4):
- AMDHD2 (amidohydrolase domain containing 2)
- EAPP (E2F associated phosphoprotein)
- CNPY3 (canopy FGF signaling regulator 3)
- STAP2 (signal transducing adaptor family member 2)

Decreased expression (5):
- CIAPIN1 (cytokine induced apoptosis inhibitor 1)
- S100A8 (S100 calcium binding protein A8)
- NPDC1 (neural proliferation, differentiation and control 1)
- PSME3IP1 (proteasome activator subunit 3 interacting protein 1)
- COQ9 (coenzyme Q9)
